GSE245270 1 V 0 ISOPROTERENOL HUMAN
Homo sapiens, Enrichr library RummaGEO DrugPerturbations 2025

Study: GSE245270
Set type: genes differentially expressed after treatment with a drug or compound
Resource: https://rummageo.com/

Up-regulated or higher (1211):
ABAT, ABCA3, ABCA7, ABCC8, ABHD2, ABHD8, ABL1, ABTB1, ACCS, ACCSL, ACD, ACHE, ACOXL, ACP2, ACSL6, ACSM6, ACSS1, ACSS2, ACSS3, ACTA2, ACY3, ADAM19, ADAMTS13, ADAMTS16, ADAMTS2,
ADCY5, ADGRB2, ADGRG1, ADGRG6, ADNP, ADRA2B, AFAP1L2, AGMO, AGRN, AHNAK, AIFM2, AK1, AKAP6, ALAD, ALDH1A3, ALKBH3, ALOX5, ALPG, AMACR, AMBN, AMBRA1, AMDHD2, AMOT, AMOTL1, AMPH,
ANAPC2, ANK1, ANKHD1, ANO8, ANO9, ANXA2, ANXA2R, ANXA3, ANXA8L1, AP5M1, APAF1, APBB1, APCDD1, APH1B, APLF, APLP1, APOBEC3B, APOE, ARAP1, ARFGAP2, ARFRP1, ARHGAP40, ARHGEF16, ARHGEF17, ARHGEF40,
ARHGEF5, ARHGEF7, ARID3A, ARL6IP1, ARMCX1, ARPIN-AP3S2, ARRDC1, ARSD, ASF1B, ASS1, ATG16L2, ATP2B4, ATP7B, ATP8A2, ATP8B1, ATP9A, AURKAIP1, AVL9, B4GALNT1, B4GALT7, B4GAT1, BABAM1, BARD1, BARX2, BBLN,
BBS1, BBS9, BCL11B, BCL2L1, BCOR, BDNF, BEAN1, BET1L, BIRC3, BLOC1S2, BMAL1, BMF, BNIP3L, BORA, BRCA2, BRME1, BRSK2, BSPRY, BTBD10, BTBD7, BTBD8, C11orf52, C11orf68, C14orf132, C19orf33,
C1orf74, C1QL1, C2CD5, C5, C8orf48, C9orf78, CA5B, CACNA1B, CACNA1D, CACNA1H, CACNG4, CACNG8, CADM1, CAPN1, CAPN5, CARD11, CARHSP1, CARMIL2, CAVIN3, CBR3, CBX5, CCBE1, CCDC15, CCDC186, CCDC33,
CCDC82, CCDC90B, CCN3, CCNA1, CCNE2, CCNG2, CCNL2, CCS, CD177, CD59, CD70, CD83, CD9, CD99, CDC42, CDC42BPG, CDCA5, CDCA8, CDH13, CDH15, CDH23, CDH4, CDK13, CDK19, CDK5RAP2,
CDK9, CDKN1C, CDKN2B, CDKN2C, CELF2, CENPA, CENPT, CES3, CGGBP1, CGNL1, CHFR, CHPF, CHST1, CHST15, CITED4, CIZ1, CKAP2, CLCN7, CLSTN1, CLSTN2, CMPK2, CNIH2, CNKSR1, CNTNAP2, COL17A1,
COL4A1, COL4A2, COL4A4, COL5A1, COL5A3, COL6A1, COL6A2, COL9A3, COQ4, CORO1B, COX19, CPAMD8, CPE, CPHXL, CPNE1, CPSF7, CRAT, CREBBP, CREBZF, CREG2, CRIPT, CRK, CRLF1, CRYBG1, CRYL1,
CSMD2, CST1, CST3, CTNNBIP1, CTNND1, CTSD, CTSZ, CUL9, CUX2, CXCL1, CXCL10, CXCR4, CXXC5, CYB561A3, CYB5D2, CYP2R1, CYP4F12, CYP7B1, CYS1, CYSRT1, CYTH3, D2HGDH, DAB2IP, DAPK1, DBNL,
DCHS1, DCHS2, DCLK1, DDB2, DDR1, DELE1, DENND2C, DEPP1, DHCR24, DHPS, DHRS1, DHRS12, DHRSX, DIAPH3, DIDO1, DKK3, DLGAP3, DLGAP4, DMKN, DMRT2, DMTN, DNAJC4, DNASE1, DNM1, DOK7,
DPF2, DPP3, DPY19L4, DPYSL2, DSC3, DSPP, DTX1, DTX3L, DTX4, DYSF, E2F7, E4F1, EBI3, ECEL1, EDARADD, EDIL3, EEF1A2, EEIG1, EFEMP2, EFNA1, EFNA2, EFNB2, EFNB3, EGFLAM, EHBP1L1,
EIF1AD, EIF4EBP2, ELAPOR2, ELF3, ELFN1, ELFN2, ELOF1, EMC10, EMP1, ENTHD1, EPCIP, EPHA10, EPHB6, EPHX2, EPM2AIP1, EPS8L2, EPSTI1, ERAP2, ERBB3, ERLIN2, ERMAP, ESAM, ESPN, EXD3, EXOC4,
EXOSC8, EXT2, F11R, FA2H, FAAP24, FADD, FADS2, FAM111A, FAM111B, FAM163A, FAM168A, FAM193B, FAM234A, FAM32A, FAM50B, FAN1, FANCF, FBXL16, FBXL18, FBXO2, FBXO4, FBXO6, FBXW11, FBXW2, FCHSD1,
FGD4, FGF12, FGF13, FGFBP1, FGFR2, FHDC1, FIBCD1, FIZ1, FKBP9, FKTN, FLNA, FLT1, FLT3, FLT3LG, FMNL1, FMO5, FN1, FN3K, FNDC10, FNDC4, FOXE1, FOXN3, FOXO1, FOXP4, FRMD1,
FRMD6, FRMD8, FSTL1, FSTL3, FTH1, FUBP3, FUCA1, FURIN, FXYD6-FXYD2, FYTTD1, FZR1, GABBR2, GABRB1, GADD45G, GAGE12F, GAGE12G, GALNT3, GAS6, GATD1, GCA, GCNT1, GDNF, GET4, GFER, GFRA2,
GFY, GID8, GIPR, GKN1, GLE1, GLS2, GLTPD2, GNA12, GPALPP1, GPC1, GPC5, GPC6, GPR107, GPR137, GPR137C, GPR139, GPR17, GPR173, GPR37, GPRC5A, GPRIN1, GPSM3, GPX3, GRHL3, GRIP2,
GRK2, GSN, GSTM4, GTF2IRD2B, GTF3C4, GUCY1A2, GUSB, GXYLT1, H1-0, H2AC19, H2AC6, H2AX, H2AZ2, H2BC11, H2BC12, H2BC21, H4C15, H6PD, HAPSTR1, HCFC1R1, HCN2, HDAC9, HECW1, HELT, HEPHL1,
HES2, HEY1, HIBADH, HJURP, HLA-B, HLA-C, HLA-DQB2, HMG20B, HMGB2, HMOX1, HNRNPUL2, HOXA13, HOXA7, HR, HRNR, HSD17B14, HSD17B7, HSD17B8, HSPE1-MOB4, IBA57, ICA1, ICAM1, ID1, IER5, IER5L,
IFIH1, IGDCC3, IGDCC4, IGF1R, IGF2, IGFBP5, IGFBP7, IGHMBP2, IGLON5, IGSF3, IKZF2, IKZF4, IL17RC, IL17RE, IL32, IL6R, ING1, INHA, INHBB, INPP5E, INTS1, INTS6, INVS, IRF1, IRF2,
IRF5, IRF7, IRS2, ITGA3, ITGA7, ITGAV, ITGB4, ITM2B, ITM2C, ITPR3, JPH3, JPT2, KAT5, KBTBD2, KBTBD6, KCNA3, KCNA6, KCND3, KCTD12, KDM2A, KDM3B, KDM4A, KDM5B, KIF2C, KLC4,
KLF10, KLF12, KLF3, KLF5, KLHL25, KLK1, KLRG2, KMT5B, KREMEN2, KRT17, KRT19, KRTAP3-2, KSR2, L1CAM, L3MBTL4, LACC1, LAMA2, LAMA5, LAMB3, LAMC3, LBX2, LFNG, LGALS3, LGR5, LHX2,
LIMS2, LIPT2, LMAN2, LMBR1, LMNA, LMNB2, LMNTD2, LOXL2, LOXL4, LPAR5, LRAT, LRATD2, LRIG2, LRP5, LRRC32, LRRC41, LRRC51, LRRC56, LRRK1, LSR, LTB, LTBP1, LTBP3, LYL1, LYPD1,
LYPD3, LZTS1, MAB21L1, MACROD1, MAF, MAGED4, MAGEF1, MAGEH1, MAGI2, MAL2, MAML1, MANEAL, MAP3K6, MAP6, MAPK13, MAPK4, MARCHF2, MARVELD2, MATN2, MATN3, MCOLN3, MCTP2, MEAK7, MED13L, MED16,
MED4, MED7, MEGF10, MEGF6, MEGF9, MEIS3, METAP2, METTL22, MEX3B, MFGE8, MGAT4B, MGAT5B, MGLL, MICAL1, MICALL2, MIMS2, MISP3, MLNR, MMAB, MMP14, MMP24OS, MMP28, MOAP1, MOSPD1, MOSPD3,
MPPE1, MPZ, MPZL3, MRC2, MRE11, MRNIP, MROH1, MRPL49, MRPL50, MS4A4A, MSANTD3, MSMO1, MTA2, MTMR11, MUC4, MUS81, MVB12B, MYO15B, MYO5B, MYOM3, MYORG, MYRF, N4BP2L1, N4BP3, NACAD,
NACC2, NADSYN1, NAGPA, NAPSA, NAV2, NCSTN, NDC80, NDST2, NDST3, NEBL, NECTIN1, NECTIN4, NEDD4, NEDD4L, NEFL, NEIL1, NELFB, NEURL1B, NFATC1, NFKB2, NFKBIA, NFYB, NHERF2, NIPAL2, NIPSNAP3A,
NIT1, NOTCH1, NOXA1, NPBWR1, NPEPL1, NPNT, NPTXR, NR2E1, NR2F2, NR3C1, NR5A2, NRARP, NRCAM, NRXN2, NSD1, NTN1, NUCKS1, NUDCD3, NUDT15, NUDT16L1, NUMA1, NUP210, NUTM2B, NXN, OAS3,
OFD1, OGDHL, OGFR, OLFM1, OLFML2A, OLIG1, ONECUT3, OPTN, OR6B1, ORAI3, OS9, OSBP, OSMR, OTUB1, OTULINL, P4HA3, PABPC1L, PAN3, PARP12, PARP14, PARP3, PAX6, PAX7, PCBD2, PCDH1,
PCDH11X, PCDH9, PCDHB14, PCDHGB2, PCDHGB5, PCED1A, PCF11, PCIF1, PCLO, PCMTD2, PCNX2, PCSK2, PDCD7, PDGFA, PDPK1, PDZD2, PDZD4, PEDS1, PEG10, PERP, PGAP1, PGAP6, PGPEP1, PHF19, PHLDA2,
PIDD1, PIERCE2, PIEZO2, PIGQ, PIGZ, PIK3R2, PINK1, PITX1, PKP3, PLAAT3, PLCB1, PLEKHB1, PLEKHG1, PLEKHG4, PLEKHG4B, PLPP6, PLSCR4, PLTP, PLXNA4, PLXNB1, PLXNB2, PMEPA1, PMF1-BGLAP, PNKP, POLA2,
POLD2, POLD4, PPDPF, PPFIBP2, PPIA, PPIC, PPIP5K1, PPM1B, PPM1J, PPM1M, PPP1CA, PPP1R10, PPP1R13B, PPP1R14C, PPP2R3B, PRDM16, PRKAB1, PRKCA, PRKCB, PRKCSH, PRKD2, PRKG2, PRPF6, PRR15, PRR23D2,
PRRC2B, PRRT2, PRRT3, PRSS16, PRUNE2, PSD4, PSMB7, PTBP3, PTGER3, PTGER4, PTGES, PTPN6, PTPRJ, PTPRU, PUDP, PURB, PXDN, PYGO2, RAB11FIP4, RAB14, RAB17, RAB1B, RAB22A, RAB27A, RAB31,
RAB37, RAB43, RAB5B, RAB6D, RABGAP1, RAD23B, RAET1E, RAG1, RALB, RALGPS1, RAP2A, RAPGEF1, RASA3, RASAL3, RASSF4, RB1, RBAK-RBAKDN, RBBP7, RBM15, RBM23, RBM38, RBM4, RBM42, RBM43, RBM5,
RBM8A, RCBTB2, REEP6, RELB, RELN, RET, REXO2, RGL3, RGS9BP, RHOD, RHOU, RIC8A, RIMBP3, RIPK4, RLN2, RMI2, RNASEH2B, RNF103-CHMP3, RNF122, RNF146, RNF20, RNF208, RNF216, RNF34, RNPEP,
RNPEPL1, ROBO3, ROGDI, RORA, RPRD2, RPS6KB2, RRAS, RSAD2, RSPH3, RSRP1, RTEL1, RTF2, RTN1, S100A10, S100A13, S100PBP, SACK1B, SACK1H, SAMD9, SBK1, SCAMP5, SCN3B, SCN4B, SCRN1, SCUBE2,
SCYL1, SDC4, SDK1, SDR16C5, SEC14L2, SEMA3C, SEMA4B, SEMA4F, SEPSECS, SEPTIN8, SERPINB8, SERPINH1, SESN1, SET, SETX, SFRP5, SGPP2, SH2D3A, SH3GLB2, SH3TC1, SH3YL1, SHANK2, SHC2, SHROOM1, SKI,
SLAIN1, SLC12A4, SLC12A6, SLC15A1, SLC16A3, SLC17A8, SLC1A2, SLC22A17, SLC25A20, SLC25A24, SLC27A3, SLC27A6, SLC29A4, SLC2A10, SLC2A3, SLC2A6, SLC39A13, SLC44A5, SLFN5, SLIT3, SLX4IP, SMAD3, SMAD7, SMPD1, SNCAIP,
SNCB, SNN, SNX19, SNX29, SNX8, SORBS1, SORL1, SOWAHA, SOX2, SOX9, SP100, SPAG7, SPATA31H1, SPATA33, SPINK7, SPINT1, SPSB3, SPTAN1, SQSTM1, SRPK3, SSH3, SSTR5, SSU72L6, ST6GALNAC2, STARD10,
STAT2, STK4, STMN3, STON2, STRA6, STUM, STX1B, STXBP2, STYK1, SUCLA2, SUGP1, SUGT1, SULF2, SUMF1, SUN1, SUSD1, SVEP1, SYNDIG1, SYNJ2, SYNM, SYT1, SYT17, SYTL1, TAF10, TAPBP,
TAX1BP3, TBC1D2B, TBC1D9B, TCF19, TCF25, TCHH, TDRD3, TELO2, TENM3, TENM4, TES, TFAP2C, TGFB1, TGFB1I1, TGOLN2, THAP12, THAP8, THBS3, THG1L, THSD4, TIMM10B, TINAGL1, TIRAP, TJP2, TK2,
TLCD3B, TLE2, TLE3, TLE4, TLX3, TM7SF2, TMED4, TMEM132B, TMEM134, TMEM163, TMEM184A, TMEM191B, TMEM203, TMEM245, TMEM268, TMEM54, TMEM80, TMEM8B, TMSB4X, TNFAIP8, TNFRSF14, TNFRSF9, TNIP1, TNKS, TNRC18,
TNS3, TOR2A, TP53, TP53I3, TP53INP1, TP73, TPBG, TPM2, TPT1, TRAF6, TRAPPC2, TRIM29, TRIM44, TRIM52, TRIM56, TRIM66, TRPC6, TRPT1, TRUB2, TSC1, TSC2, TSC22D1, TSHZ2, TSPAN17, TSSK6,
TTC17, TTC31, TTYH3, TUBB3, TUBB4B, TXNIP, TYK2, UBE2D4, UBE3B, UBTD2, UBXN1, UCK1, UCKL1, UEVLD, UGCG, ULBP1, ULK1, ULK3, UMAD1, UNC5A, UNC93A, UNKL, UPF1, URGCP, URM1,
USP11, USP19, VAMP8, VANGL2, VAPB, VEGFB, VGLL3, VPS35L, VPS36, VPS41, VPS45, VPS51, VPS52, VPS9D1, VWA5A, VWA8, WASF2, WBP1, WDR7, WDTC1, WEE1, WFDC2, WIPI2, WIZ, WNT10A,
WNT5A, WNT6, WNT7B, WNT9A, WWC3, XAB2, XPC, YAP1, YKT6, YPEL3, YTHDF1, ZBED5, ZBTB26, ZBTB34, ZBTB43, ZBTB46, ZC3H13, ZC3H6, ZDHHC12, ZDHHC13, ZDHHC24, ZER1, ZFP37, ZFP62, ZFPL1,
ZFPM1, ZFYVE1, ZG16B, ZIC1, ZIK1, ZKSCAN4, ZMAT2, ZMIZ1, ZMIZ2, ZNF10, ZNF101, ZNF112, ZNF141, ZNF160, ZNF181, ZNF189, ZNF215, ZNF217, ZNF253, ZNF311, ZNF334, ZNF33B, ZNF346, ZNF347, ZNF354C,
ZNF362, ZNF423, ZNF436, ZNF445, ZNF462, ZNF486, ZNF491, ZNF517, ZNF524, ZNF525, ZNF558, ZNF563, ZNF574, ZNF608, ZNF619, ZNF629, ZNF646, ZNF687, ZNF69, ZNF703, ZNF708, ZNF726, ZNF747, ZNF75A, ZNF768,
ZNF772, ZNF780A, ZNF780B, ZNF79, ZNF836, ZNF879, ZRSR2, ZSCAN30, ZSWIM3, ZSWIM5, ZSWIM8

Down-regulated or lower (285):
AATF ABCB1 ABCB10 ACACA ACLY ACOD1 ADAM11 ADAMTS1 ADISSP AGAP3 AGO2 AHCY AIFM1 ALKBH5 AMER1 ANKH AP1B1 AP2B1 ARC ARHGDIA ARL2 ARRB2 ARRDC2 ATF3 ATN1
ATP11C ATP2B1 BAG2 BASP1 BCAP31 BCAT1 BLTP2 BOP1 BRSK1 BYSL C1QBP C2CD2 C8orf33 CA8 CALD1 CAND1 CCDC88C CCN2 CCNC CCND1 CCND2 CCT2 CDC42EP1 CENPB CHRDL1
CITED1 COL2A1 COMT COPS7A CREM CSNK1E CSNK2A2 CSRNP1 CSRP2 CTSC CYB5D1 CYB5R3 CYP51A1 DDX10 DDX11 DDX18 DDX23 DHX33 DKC1 DMD DNAJB6 DNAJC7 DUSP14 DYRK2 EBF3
EIF1 EIF1AX EIF4A1 EIF4A3 EIF4B EIF5AL1 ENTREP3 ESPL1 EWSR1 EYA1 FAM91A1 FAR2 FARSA FASN FBN1 FHAD1 FKBP4 FKBP5 FLRT2 FLRT3 FOSB FOSL2 FOXC1 FOXRED2 FUBP1
FXR2 FZD8 GABARAPL1 GALP GGA1 GJB2 GJD3 GK GNE GPM6B GTF3A GTPBP4 HAND1 HDAC7 HMGA1 HOOK2 HOXB9 HS3ST3B1 HSPD1 HTATSF1 IDI1 INSIG1 IQGAP2 IRAK1 JCAD
JOSD1 JPH1 KAT2A KCNJ8 KLHL13 LAMA4 LAS1L LGALS3BP LIMA1 LLPH LOC102724428 LRRC59 LYAR LYN MAN2A1 MAOA MAP3K15 MBTPS2 MCM4 METTL2A MGST1 MICALL1 MID1IP1 MIURF MLXIPL
MORF4L2 MPP3 MPST MSI2 MSN MTFR1 MTHFD2 MTMR3 MTMR4 MTPAP MTSS2 MYBBP1A MYC MYH10 MYLIP MYO19 NALF2 NDRG1 NECAP1 NELL2 NF2 NLE1 NONO NR4A1 NR4A2
NSDHL NT5DC3 OGT OTUD1 P2RY1 P4HA1 PABIR2 PARVB PBDC1 PCBP2 PCK1 PCYT1B PDCD4 PDHA1 PDK3 PDSS1 PER1 PES1 PEX5 PFAS PGK1 PGRMC1 PHB1 PHEX PIK3AP1
PIM3 PITPNB PKN1 PLAT PLD6 PODXL2 POLR3D POU6F1 PPA1 PPFIBP1 PPM1F PPP3CA PRDX4 PRKAR1A PRPS1L1 PRPSAP2 PRR13 PSMD10 PTPRF QTRT2 R3HDM2 RABEP1 RACGAP1 RAI1 RASL10B
RCC1 RDH10 RGS2 RHOB RPAP3 RPGR RPS6KA3 RRP12 RRP1B RTCB RXYLT1 RYR2 SCARB1 SCG2 SCML2 SERPINF1 SHISA2 SIGMAR1 SINHCAF SLC11A2 SLC1A3 SLC35E4 SLC4A2 SLC6A8 SLC8A1
SLC9A7 SLFN11 SMTN SNU13 SOAT1 SOX11 SPTBN2 SREBF1 SRPK2 ST3GAL1 STK26 TBC1D16 TBX1 TCF24 TENM1 TERF1 TESC TFRC THOC5 TMBIM6 TRIM65 TSPYL2 TSTD1 TTC28 TTLL12
TXNRD1 ULK2 UTP18 VARS1 WDR3 XBP1 XRCC6 ZDHHC9 ZMYM3 ZNRF3
